Retinoic acid_COLO 205
Homo sapiens, Harmonizome dataset Tahoe Therapeutics Tahoe 100M Perturbation Atlas

Retinoic acid perturbation in COLO 205 cell line (Tahoe Therapeutics)

Set type: drug perturbation
Association: gene-drug perturbation associations by differential expression of gene following drug perturbation
Measurement: gene expression by RNA-seq

Increased expression (100):
LMO7 SMAD3 NFAT5 SPTBN1 AKAP13 LRCH1 DNAJC15 MACC1 SIPA1L2 MAN1A1 MYO1E NRIP1 LCN2 SHB ITGA2 BCL2L1 B4GALT5 TNFRSF21 TMTC2 ANXA2 ETV6 SLC12A2 CHST11 VCL ASPH
N4BP2L2 STK24 ERBIN HIVEP2 ADAM10 TJP1 DIAPH1 FTH1 ERN1 YAP1 EPS8 LPP HUWE1 YWHAZ IFNGR1 VMP1 MCTP1 PRSS22 XDH C6orf132 MPRIP MAP4K4 KYNU CTNNB1 BAIAP2L1
GPRC5A OAS3 DUSP10 MCL1 CTNNA1 PKM CTBP2 FNDC3A EREG SPRED1 DNAJC3 EML4 SIK3 DIP2B SERPINB1 PPP1R15A TM4SF19 ZNF292 TCF7L2 HKDC1 ST14 CLOCK SRRM2 NFKB1 ELOF1
PADI1 EZR CXCL8 MTUS1 CCNL1 LIMA1 DPP4 TXNRD1 DUSP16 PDZD8 AREG RDH10 PITPNC1 SLK TRIM2 HSP90AA1 MYO5B EPB41L1 FAT1 DST APP RFFL PDLIM5 ITGB1 AFF4

Decreased expression (100):
- TPT1 (tumor protein, translationally-controlled 1)
- NPSR1 (neuropeptide S receptor 1)
- ZMYND8 (zinc finger MYND-type containing 8)
- GMDS (GDP-mannose 4,6-dehydratase)
- STAT1 (signal transducer and activator of transcription 1)
- XAF1 (XIAP associated factor 1)
- HSPA5 (heat shock protein family A (Hsp70) member 5)
- HLA-B (major histocompatibility complex, class I, B)
- ARHGAP26 (Rho GTPase activating protein 26)
- LYZ (lysozyme)
- TRIO (trio Rho guanine nucleotide exchange factor)
- PTMA (prothymosin alpha)
- EPSTI1 (epithelial stromal interaction 1)
- PLA2G2A (phospholipase A2 group IIA)
- H1-0 (H1.0 linker histone)
- NDRG1 (N-myc downstream regulated 1)
- ABCA1 (ATP binding cassette subfamily A member 1)
- MAML2 (mastermind like transcriptional coactivator 2)
- HSP90B1 (heat shock protein 90 beta family member 1)
- IGF1R (insulin like growth factor 1 receptor)
- SYNE2 (spectrin repeat containing nuclear envelope protein 2)
- EGLN3 (egl-9 family hypoxia inducible factor 3)
- AHNAK (AHNAK nucleoprotein)
- BTBD9 (BTB domain containing 9)
- DDX60 (DExD/H-box helicase 60)
- PARP14 (poly(ADP-ribose) polymerase family member 14)
- MUC20 (mucin 20, cell surface associated)
- SSH2 (slingshot protein phosphatase 2)
- TSHZ2 (teashirt zinc finger homeobox 2)
- PLSCR2 (phospholipid scramblase 2)
- CSTPP1 (centriolar satellite-associated tubulin polyglutamylase complex regulator 1)
- SP100 (SP100 nuclear body protein)
- B2M (beta-2-microglobulin)
- ZKSCAN1 (zinc finger with KRAB and SCAN domains 1)
- TMSB10 (thymosin beta 10)
- SLC44A1 (solute carrier family 44 member 1)
- TFRC (transferrin receptor)
- TXNIP (thioredoxin interacting protein)
- ATP1B1 (ATPase Na+/K+ transporting subunit beta 1)
- JUN (Jun proto-oncogene, AP-1 transcription factor subunit)
- RRBP1 (ribosome binding protein 1)
- DSCAML1 (DS cell adhesion molecule like 1)
- FMN1 (formin 1)
- RPL35A (ribosomal protein L35a)
- MBNL2 (muscleblind like splicing regulator 2)
- RPL34 (ribosomal protein L34)
- WSB1 (WD repeat and SOCS box containing 1)
- EPCAM (epithelial cell adhesion molecule)
- PGK1 (phosphoglycerate kinase 1)
- PERP (p53 apoptosis effector related to PMP22)
- ARHGEF38 (Rho guanine nucleotide exchange factor 38)
- GRIN2B (glutamate ionotropic receptor NMDA type subunit 2B)
- RPL23 (ribosomal protein L23)
- PATJ (PATJ crumbs cell polarity complex component)
- RBM39 (RNA binding motif protein 39)
- AGAP1 (ArfGAP with GTPase domain, ankyrin repeat and PH domain 1)
- PCK1 (phosphoenolpyruvate carboxykinase 1)
- GBE1 (1,4-alpha-glucan branching enzyme 1)
- AP3B1 (adaptor related protein complex 3 subunit beta 1)
- DDX17 (DEAD-box helicase 17)
- NT5C3A (5'-nucleotidase, cytosolic IIIA)
- NCOA7 (nuclear receptor coactivator 7)
- HLA-C (major histocompatibility complex, class I, C)
- PARP4 (poly(ADP-ribose) polymerase family member 4)
- SQSTM1 (sequestosome 1)
- LDLRAD4 (low density lipoprotein receptor class A domain containing 4)
- RAD51B (RAD51 paralog B)
- GAPDH (glyceraldehyde-3-phosphate dehydrogenase)
- CCDC146 (coiled-coil domain containing 146)
- PPARGC1A (PPARG coactivator 1 alpha)
- NCOR1 (nuclear receptor corepressor 1)
- NAALADL2 (N-acetylated alpha-linked acidic dipeptidase like 2)
- PTGR1 (prostaglandin reductase 1)
- VOPP1 (VOPP1 WW domain binding protein)
- STK39 (serine/threonine kinase 39)
- EIF1 (eukaryotic translation initiation factor 1)
- ZBTB20 (zinc finger and BTB domain containing 20)
- MPHOSPH8 (M-phase phosphoprotein 8)
- SORBS1 (sorbin and SH3 domain containing 1)
- ZMYM2 (zinc finger MYM-type containing 2)
- VDAC1 (voltage dependent anion channel 1)
- TNFSF10 (TNF superfamily member 10)
- IGFBP3 (insulin like growth factor binding protein 3)
- WDR45B (WD repeat domain 45B)
- LLGL2 (LLGL scribble cell polarity complex component 2)
- ITGA1 (integrin subunit alpha 1)
- RPS24 (ribosomal protein S24)
- PLSCR1 (phospholipid scramblase 1)
- MAP3K20 (mitogen-activated protein kinase kinase kinase 20)
- ETS2 (ETS proto-oncogene 2, transcription factor)
- IFI6 (interferon alpha inducible protein 6)
- ABLIM1 (actin binding LIM protein 1)
- P4HA1 (prolyl 4-hydroxylase subunit alpha 1)
- PTPRF (protein tyrosine phosphatase receptor type F)
- SCD (stearoyl-CoA desaturase)
- CANX (calnexin)
- CSTB (cystatin B)
- LCORL (ligand dependent nuclear receptor corepressor like)
- KDM3A (lysine demethylase 3A)
- ZNF518A (zinc finger protein 518A)
